Expression In The Heart Of Mbnl1 KO Myotonic Dystrophy Mice GSE39911
Mus musculus, Enrichr library HDSigDB Mouse 2021

Study: GSE39911
Set type: gene signatures collected for Huntington's disease research
Resource: https://www.hdinhd.org/

Genes (267):
Slc22a14 Kctd15 Gprasp1 Heatr6 Plcxd3 Otud7b Dstn Plec Adam5 Rab36 Cdk16 Myo10 Efr3b Acot7 Rnf152 Cntln Nuak1 Clstn2 Pcdhga7 Ganc Myh14 Kcna2 Mmp16 Nefl Nrxn1
Mbnl1 Myo18a Chrnb1 Errfi1 Parp8 Dusp26 Lta4h Opcml Sun2 Mdn1 Dlx1 Prkcg Klhl7 Slc30a10 Ppef1 Septin11 Ppp2r1b Nrep Pdzk1ip1 Clec18a Clcn6 Cnot12 Add2 Akap12 Serpinb2
Uggt2 Acaca Togaram2 Hmmr Plppr4 Pcdhgc4 Sfrp2 Armc7 Casq1 Pcdhga9 Ccl25 Appl2 Sh3pxd2a Ccni Pcdhgb7 Rpl34 Smtnl1 Pcdhga12 Pcdhga1 Prelp Sprr1a Sowaha Bcorl1 Slit1 Bmpr1b
Myh10 Slc38a5 Vwc2 Scube3 Mmp9 Coro6 Cnst Brpf3 Zbtb4 Epb41l2 Ankrd23 Ano5 Trpm3 Barx2 Aatk Mmel1 Cdan1 Mafa Col4a2 Numa1 Pcdhgb1 Vsnl1 Uchl5 Gad1 Ubtd2
Cyfip1 Whamm Jph4 Pcdhgc5 Espn Pcp2 Slc46a2 Fasn Coq8a Tdo2 Itsn2 Cd226 Map1b Gpr17 Ccno Agbl4 Serpind1 Mrtfa Dhdh Zdhhc24 Map3k7 Dbp Scn4b Rubcn Col12a1
Fam193b Golga7b Atxn7l2 Tnpo2 Ppp1r27 Ankrd16 Hoxd9 Smyd5 Pcdh15 Manba Mecr Gck Prkg2 Gsg1 Slc9a2 Mybpc2 Pck1 Rxfp1 Bcl6 Ppip5k1 Gabre Khnyn Gzmn Traf3 Slc9a3
Kcnk4 Rec8 Auts2 Pde3b Zc3h18 Sox30 Kcnv2 Arhgap36 Plxnd1 Ciart Erlec1 Capn15 Dtna Clcn1 Tep1 Nckap1 Sik1 Ica1l Dlk1 Gatm Col11a2 Slc12a9 Hspa12a Exd1 Dnase1
Ssr1 Frmd6 Map2 Ptgds Xpo6 Slc25a37 Ksr1 Slc3a1 Prepl Trappc14 Tln1 Cd46 Snx32 Kcna4 Sfi1 Sema3a Sh2b2 Mapt Avil Slc25a42 Asgr2 Sec61a2 Cacnb1 Igfbp5 Gys2
Pcdhga11 Gprin3 Nacc2 Mink1 Odad4 Tnip1 Myoz1 Syne2 Tnnt3 Pcdhga10 Utp25 Pde1b Panx2 Cntnap1 Tbx20 Ttc22 Gpd2 Slc9a4 Opn3 Acta1 Ankib1 Wnt16 Tmem268 Lrrc24 Pcdhga8
Myh9 Pou6f1 Pcdhga4 Mapk15 Stab2 Nktr Coro2a Astn2 Scn1b Ccdc14 Zfhx4 Oas3 Pcdhga3 Golga4 Slc12a6 Kif3c Disp2 Mpz Rmc1 Mlxipl Hpca Tmem45b Pcdhgb5 Srgap2 Cabcoco1
Calca Fbxo45 Esyt1 Hoxa1 Slc46a3 Rest Cdh10 Ctr9 Cc2d1b Prkab2 Nrp2 Kcnk7 Synrg Cry1 Rgs17 Scarf2 Tns3
